Gene list: MLN-9708
Species: Homo sapiens
Database: Enrichr library LINCS L1000 Chem Pert Consensus Sigs
Set type: genes differentially expressed after treatment with a drug or compound
Resource: https://maayanlab.cloud/sigcom-lincs/#/Download

Up-regulated or higher (243):
DEFB4A, GULP1, BLVRB, DDX21, CISD1, VPS35, DCLRE1C, CD55, REXO2, UCHL1, CLU, DEFB1, S100A11, KYNU, GLRX, TXNRD1, ZEB1, GLA, DSG1, ITGB1BP1, AKR1C2, SOWAHC, MYC, CD99, ATF3,
PSMB6, ADIPOQ, PLAAT3, CHPT1, RBMS1, EAPP, AHNAK2, SYNM, CHIC2, TM4SF1, TCN1, AKR1C1, UFD1, ASNS, SLC2A1, HOXB7, CTSL, SFN, CDS2, WWTR1, UCP2, HSD17B12, MAN2B1, DIO2, PSMC2,
DKK1, KRT6A, NMB, PSMB4, CTSD, LCE2B, RTN4, SH3GLB1, RRAGC, E2F3, MTUS1, GHITM, GBE1, GLRX2, EIF5B, RIT1, LAMB3, SCGB2A1, TXNDC9, CALML5, SLC7A11, SPP1, AIM2, ATP6V0E1, PSMA7,
TAX1BP1, GSR, SQSTM1, TIMP4, CDC123, GSTP1, IDE, CALML3, TTC39A, MAPK6, S100A2, HBB, IGFBP6, GPATCH2, ANXA7, AKR1C3, TBP, MCAM, ABHD4, S100P, FABP7, PSMA6, PSMB2, SPAG9, PSMD1,
PSMD12, PSMD2, NQO2, VAT1, NOLC1, MAFG, ARMCX3, SPTLC2, AKR1B10, TUBB2B, BAG3, S100B, FOSL1, LTB, PSMC4, TUBB2A, HSPA9, PSMA1, PFN2, LGALS8, STAM, HSPA1A, CRYAB, DNTTIP2, BLMH,
E2F2, JAG1, ATP6V1A, GEM, CYP1B1, FLG, PLTP, SLC3A2, POPDC3, ANO1, FLNC, PSMD14, UBR4, NSFL1C, MCUR1, SCPEP1, BCAT1, SERPINB5, DCLK1, PSMC1, MATN2, PMP2, SRPX2, LRP10, ARPP19,
PSMB7, IFRD1, HSPB8, CLTB, LHFPL2, PMEPA1, TMBIM1, LRP8, GPX2, NUP62, TNFSF10, P4HA2, GFPT2, DHDDS, LTF, S100A7, CXCL14, TNIP1, VCP, DSC1, SLC7A5, BHLHE41, CLDN8, STK17A, CYB5R1,
FASTKD5, SQOR, KRT2, TMEM255A, HPSE, KRT1, SLC7A1, CLTC, PLIN1, PIR, PRDX1, MAP7D1, CDSN, KLHL21, ME1, DNM1, DUSP14, GABARAPL1, MLLT11, FABP4, DEPP1, GLRX3, TXNL1, MMP7, ARMCX6,
TRIB3, SCGB2A2, NPC1, ALDH3A1, TACSTD2, NFE2L1, KRT16, HEATR1, NAMPT, GCLM, TXN, CXCL2, SAR1B, PSMB5, DLD, PSMA3, CBR3, CTH, CTSA, HSPA6, ECPAS, SOD1, TTC1, RRP12, PSMD11,
LIMS1, SPSB1, PITRM1, MAP1LC3B, PTPRZ1, PSMA5, TALDO1, GABPB1, SFRP4, MAP1B, BIN1, DNAJC2, NQO1, IGHMBP2, ANK2, ISG20, CSNK2A1, RAB5IF

Down-regulated or lower (238):
SELENBP1, PLCB1, SKP2, CHGB, SAP18, APOH, RGS2, CYBA, ATP11B, IVNS1ABP, PPP3CA, IMPDH2, IGFBP2, ADIRF, DDIT4, DGKZ, VPS13B, ORAI3, HSD17B6, DEPTOR, SH3BGRL, GSTA1, NMU, TRHDE, SULF1,
UPF3A, ID1, DCAF10, TIMP3, NPY, ZCCHC14, IFITM2, C7, ENC1, CDC42EP3, CNN3, SIPA1L1, UBE2S, KLK11, BIRC5, DKK3, LIMCH1, FABP1, CYCS, ROBO1, CCDC85B, SERPINB6, PEG3, BCHE, AREG,
MYLIP, CHCHD7, RNF128, INTS6, PRDX2, RBFOX2, PSRC1, PRKCB, NRGN, GREB1, RTL8C, LUM, DDB2, HMGB1, TMT1A, XYLT1, NLRP2, CHN2, CD52, TRMT5, RARRES1, GC, NEK2, GATA6, TIMP1,
FST, MYBL1, IFITM1, CD69, FRY, ANGPT1, ISYNA1, TUBA1A, SATB2, BCOR, IFITM3, APOB, CELSR2, CCNB2, LDB2, TFF1, FGFR3, ALB, SRSF6, FHL1, SLC1A1, FUS, KRT19, LY6E, TXNIP,
NIPSNAP1, ARHGEF9, GAS6, ANPEP, SMAD7, FOXO4, SUCLG2, TIA1, LTA4H, CAMK2N1, CD200, FKBP1B, PRUNE2, IL7, KIF20A, SLC4A4, PPP1R3C, EREG, WFDC1, AKR7A3, SERPINI1, CLEC11A, DUT, TMEM158, NELL2,
CCNG1, CHRDL1, CBR4, IRS2, TGM2, SYT1, CRYM, PBX1, SCD, SERPINA1, RTN2, SDC2, DPYD, SQLE, GATA2, KRAS, ELOVL6, LMO3, RBM8A, SH3BP4, HLF, CXCL12, AUTS2, IL1RAP, HMGN3,
LMNB1, IGFBP5, TSPYL5, FCGR3B, PAFAH1B3, TSPAN12, SERPINF1, IKZF1, KCNK3, RAMP1, S100A4, BRD2, ATP5MC2, MAGEA3, PTTG1, ID2, SMC4, A2M, ST6GALNAC5, ANXA6, MYB, TSPAN4, GNG11, NT5E, FGR,
PPP1CB, AKAP7, SNAI2, CRIP2, MEIS1, DDAH1, MMP1, ADCY9, PITPNC1, CIRBP, HSPB1, BEX1, DPM3, TPM2, OLFM1, APOA1, MMD, SFRP1, DLK1, NBL1, PRKAR2B, SORBS2, TST, LETMD1, NR2F1,
ALDOC, ABAT, HOOK2, BST2, WNT5B, HOXA10, MEIS2, PCP4, AKR7A2, ZBED2, RHOB, NPTX2, TSC22D3, SLC37A4, RARRES2, SLC35E2B, CRISP3, TFF3, GSE1, NUCKS1, RNASE6, GAMT, TBX3, NUDT11, RCBTB2,
OLFM4, FEZ1, RHOBTB3, DACH1, INSIG1, FAM13A, COL1A2, TRIB2, CLCA1, PPP1CC, ECH1, ERAP2, CACNA2D2
